MCF7 CIMETIDINE 100NM 24H
Homo sapiens, Enrichr library Sciplex Drug Perturbation Signatures 2025

Set type: genes differentially expressed after treatment with a drug or compound
Resource: https://jaspar.elixir.no/

Up-regulated or higher (498):
HDGFL3 XIAP WNK1 IDE SLC6A14 NRAS RANBP9 PPP3CA SGCG PTBP3 USP32 NSD1 TOP2B ARHGAP5 RPL10A HLCS KRT19 TBC1D9 IRF3 AMBRA1 RAB3D GLG1 PRPF38B COMMD10 TOMM20
ARPC3 ASPM PSMB4 ADNP2 SLC4A7 MYO9A GFRA1 LRIF1 ABCA12 TCERG1 RPL23 SDK1 SLC2A10 SLC7A2 HMCN1 BASP1 ARID2 PRSS23 RAB31 AGPAT3 PRKN PRPF3 LMBR1 UBR5 HLTF
NOP58 PTPRK HERC2 PLPP3 HACD3 TIAM1 AQR GNGT1 REEP5 ZBTB20 SMARCA5 PRKCH LPCAT1 FNDC3B CCND1 STX8 BRD4 SCAMP4 TTC3 HSPB1 ARFGEF1 LEPROT ACTG1 CAND1 NAALADL2
KRIT1 SYNE2 PRRC2B SCCPDH AP1G1 SMAD3 TMBIM6 DNMT3A CHMP4B HNRNPC SVIL ITPRID2 DCUN1D1 CRYBG1 MTPN NR2F2 SGSM2 COPG2 TXNIP TBC1D32 PRKRIP1 LPGAT1 CMBL ZSWIM5 VAMP8
BDP1 PTPRF PEBP1 SETD5 SLTM IREB2 ITGB5 SYNJ2BP AHCYL1 EEF2 ARL15 AFG1L THSD4 SEC63 GNPTAB FOXO3 USP40 SACK1B ATRN UGDH MSH3 HSP90AA1 TBC1D5 TAOK3 ZYG11B
CNST RB1CC1 PAXBP1 SMIM14 USP1 ERBIN CCND3 GLI3 MAP4 PRKD2 BICD1 NRCAM PIP4K2A SGK3 BRI3BP COX7A2 ARMC9 PDE4D SARS2 HDAC8 MPP2 SLC38A1 MRTFB AKAP9 NRIP1
NDUFB11 FOXK2 ROCK2 SMARCC1 HUWE1 TGOLN2 DSTYK DSCAM PTPRG FUBP1 RPS6KA2 CDK8 PNN CLASP2 GOLGB1 TUBB JARID2 SPRED2 GABPB2 MYB ERBB3 CNOT1 TMED9 GLCCI1 EFCAB14
KMT2A CSNK1G3 WASHC4 SRP72 CYB561 LGALS3 REST MBD4 CNNM2 ABL2 CAMSAP2 RBPMS TAGLN2 ATF7IP2 LNPEP MIPEP CCSER2 PRICKLE2 HECTD1 PABPC1 TSLIG1 GSK3B KHSRP SCUBE2 RPL7A
CALM2 FZR1 TRIM4 RERE ZKSCAN1 RPL35A CCNY PTPN9 SMARCC2 TET2 ATP1A4 DDX5 KIAA0825 HSPA5 GLRA3 RPS6KA3 NEDD4L TTC39A HSF1 KAT6B RAB14 SSBP3 LOC112694756 RPL13A MACROH2A1
MGAT4A UBXN7 RRP1B MKI67 DDX56 OSBPL9 UBN1 SERPINA2 SRSF5 TERF2IP ADAMTS19 MAP3K20 PARD6B SRSF7 EIF1 TRIP12 MAP3K2 MREG GRB2 PTBP2 MARCHF6 UNK TACC2 IGF1R HIVEP1
GSN NFE2L1 MGP SPIDR RERG SUMO2 TMOD3 AHNAK SUFU ATOSA KIAA1191 LARP1 HSP90AB1 KDM5B ZNF785 ICE2 CSDE1 NPEPPS DOCK1 SPIRE1 RASSF8 ZC3H18 EVL TET3 UTP18
CDK5RAP2 UGCG KRTAP11-1 ANKRD11 MAN1B1 CASK UBXN4 EXOC4 TMEM131 CLTC PRKDC NFATC2 MDM4 TPR LUC7L3 ERBB4 NECAB1 HSP90B1 ROBO1 ADGRL1 ARL6IP1 ZFAND3 DDX10 MAP3K1 SUCLG2
ATXN2 ANKRD28 RNF19A SAP130 GNAQ CCDC170 TMED10 SOD1 TMEM64 HOMER2 ERC2 RTF1 SULF2 LONRF2 PRC1 SERBP1 HELLS EPHA4 HIPK2 TM9SF3 PRKD1 MED13 NONO XKR6 ADGRG6
SYCP2 KLHL24 ACTR2 ECE1 NBPF15 ABCB7 SCD AGR2 ATP6V1G1 CMIP EEIG1 DSPP SYNCRIP EMB SLC24A3 NCAPD2 VPS45 PDE7A EIF4B PRR11 FMN1 WDR59 NUCKS1 MLPH GREB1
STAU1 GOLGA4 TRIO PTGR1 MRPS21 ICA1L SUMF1 CDC14A CXXC5 ATP5MC2 ESRP1 ATP6AP1 GM2A ANP32B GPATCH2 APOD VPS53 ADAM22 RALA NTAQ1 ABAT KAZN ABHD2 NT5C2 TRIP11
UBE4A SIMC1 SLC9A7 RSL24D1 DNAJC13 ZFP36L2 ZFP64 CDK12 PGR PTMA ACSL3 TMEM120B NEBL CERS6 CHD6 RDX FNBP4 RPS2 OAZ1 ZNF652 UBR4 RPL5 MUC1 HADHA PPP1R13B
SMG1 MACF1 RNF213 PCDH9 PROC RNFT2 TPD52L1 BCL2 TOR1AIP2 FBXO34 CD63 RRM1 LRP10 CADM1 UFM1 HYOU1 PRRC2C TMEM245 EEA1 AK1 CNOT10 COX7C JAK2 RIMS2 SLC39A6
NEK7 TXNRD3 YTHDC1 SLC9A8 RBM33 PREX1 TRIM56 FREM2 KYNU RNF40 SMC6 SWAP70 CPLANE1 TTC1 TMED8 TDRKH ZNF292 CA12 SLC43A2 TTLL10 SLC39A11 ZNF43 XRN1 GDI2 IFRD1
BAZ1A IGSF1 GALNTL6 UBE2E2 IRS1 SQLE LDLR MEGF9 EIF3A INVS EEF1A2 ELP2 BCR BMP7 SH3GLB2 VPS37A PPM1H PRLR MUSK SUGP2 SLC25A39 EXD3 SETX ADAMTS17 CD2AP
DST SLC12A2 ABTB2 RAB33B ATG7 PIK3R1 CAV1 ADNP PNISR CDV3 IQSEC1 BRD2 KTN1 NFAT5 DICER1 NEMF BMPR2 TFF1 BABAM2 GAPVD1 POTEF THBS1 GPHN

Down-regulated or lower (500):
AARS1, ABHD3, ABI2, ACAP2, ACTN4, ACTR3, ACVR2A, ADAR, ADCY9, ALMS1, AMZ1, ANAPC1, ANAPC16, ANO10, AOPEP, AP2B1, APBB2, APPBP2, AREL1, ARFGEF3, ARHGAP21, ARHGDIA, ARHGEF12, ARHGEF28, ARID4A,
ARID4B, ARIH1, ASAP1, ASF1B, ASH1L, ATAD2, ATAD2B, ATP5F1C, ATP8A2, ATP8B1, ATP9A, AUTS2, B4GALT1, BCAS3, BCAS4, BIRC6, BRD10, BRIP1, BRK1, BRWD1, BSG, CA4, CACNG4, CANX, CAPN7,
CAPNS1, CAPZA2, CARNMT1, CBL, CBX1, CC2D1A, CCDC122, CCDC47, CCDC91, CCN5, CCSER1, CCT3, CCT7, CD81, CD9, CDC42BPB, CDC42EP4, CDR2, CENPI, CENPP, CFAP44, CFDP1, CHD1, CHST15, CIP2A,
CLIC4, CLPTM1, CLTB, CNKSR3, COG5, COP1, COX6A1, COX8A, CPA6, CRACD, CRY1, CSTPP1, CTCF, CTNND2, CUEDC1, CUL4A, CUX1, CYRIB, D2HGDH, DAAM1, DARS1, DCAF4, DCDC2, DENND1A, DGKH,
DHX15, DNAJC11, DNAJC5, DOCK5, DPM1, DTNA, DYNC1LI1, DYNLL2, E2F3, ECD, EEF1D, EHMT1, EIF2AK2, EIF4E2, EIF4G3, ELOF1, EML4, ENAH, ENOSF1, EPHA6, EPS15, ERC1, ERG28, ERGIC1, ETF1,
ETFA, EXOC2, EXT1, EYA3, EZH2, FAM13B, FANCA, FANCI, FDPS, FLNB, FNDC10, FOXK1, FOXP1, FRMD5, FRYL, FXYD3, G3BP2, GALNT10, GAN, GANAB, GATAD1, GIPC1, GLE1, GNA13, GNAS,
GNL2, GOLGA2, GPATCH2L, GPATCH8, GPC6, GPR107, GPSM2, GREB1L, GSE1, GSPT1, GTF2I, GUK1, HDLBP, HECTD4, HERC4, HERC6, HIVEP3, HM13, HS6ST3, ICA1, IDH2, IFI6, IGDCC3, ILRUN, INPP4B,
INTS2, IQGAP1, ISG20L2, IST1, ITCH, ITGB4, ITPKC, JMJD1C, KDELR2, KDM2A, KIAA1671, KIF11, KIF23, KIF2A, KITLG, KMT2C, KNOP1, KPNA1, KRT18, KRT8, LAMTOR4, LAPTM4A, LARGE1, LARP4B, LASP1,
LGALS3BP, LGALS8, LIN52, LIN54, LMAN2, LMNB2, LMTK2, LONP2, LRBA, LRCH3, LRIG1, LRP1B, LTAP1, MACROD1, MAF1, MAML3, MAP2K1, MAP4K5, MAPK1IP1L, MAPK8IP3, MAPKAP1, MARK2, MARK3, MAST2, MASTL,
MB21D2, MBD5, MBOAT1, MED15, MGMT, MIDEAS, MIS18BP1, MRNIP, MROH1, MRPL4, MRTFA, MTHFD1L, MYADM, MYH14, MYH9, MYO1B, MYO5A, MYO5C, N4BP2L2, NCAPG2, NCKAP1, NCOA2, NDUFS8, NECTIN2, NELFB,
NETO2, NFATC2IP, NFATC3, NHERF1, NHLRC2, NINJ1, NLK, NPAS3, NPLOC4, NPNT, NR6A1, NRBP1, NRG3, NSMCE2, NT5DC3, NUBP2, NUDC, NUMA1, NUMB, NUP107, NUP153, NUP210, NUP58, OGT, OPA3,
OSBPL10, PACS1, PAFAH1B1, PAPSS2, PARD3, PATJ, PBRM1, PBX1, PBX3, PCBP3, PCCA, PCED1B, PCNX1, PCSK7, PDPR, PDS5A, PDS5B, PFN1, PHACTR4, PHB1, PHF14, PHGDH, PHIP, PHLPP2, PI4KB,
PIAS1, PIEZO1, PIP5K1A, PKM, PKP4, PLCB1, PLEKHA7, PMEPA1, PNKD, POLR2A, PPDPF, PPM1D, PPM1G, PPP1R12A, PPP2R2A, PPP2R3C, PPP6R2, PRDX2, PRELID1, PRKAR1B, PRNP, PRPF40A, PSD3, PSEN1, PSMD6,
PTCD3, PTGES2, PTMS, PTPRJ, PTRH2, PUM1, PUS7, QKI, RAB10, RAB11FIP3, RAB28, RACK1, RALGAPA1, RALGPS2, RASGEF1B, RBL1, RBM47, RIPK1, RMDN1, RMND5B, RNASE12, RNASE3, RNF111, RNF149, RNGTT,
RPL11, RPL27A, RPL28, RPL30, RPL37, RPL7, RPLP1, RPLP2, RPRD2, RPS12, RPS14, RPS16, RPS19, RPS21, RPS6, RPS6KB1, RTN3, RUNX1, SAP30BP, SAPCD2, SBNO1, SCAF8, SCAMP2, SCARB1, SCARB2,
SCFD2, SDC4, SEC23A, SELENOI, SEMA3C, SERP1, SGMS1, SH3D19, SHISA9, SIKE1, SIN3A, SIPA1L1, SIPA1L3, SKA2, SKA3, SLC1A5, SLC35B1, SLC35E1, SLC75A1, SLCO3A1, SLX9, SNX29, SPAG9, SPATA7, SPC24,
SPPL3, SPTBN1, SPTSSB, SRGAP1, SRP54, SRPK2, SRSF10, SRSF4, SSR2, ST8SIA6, STAT3, STK24, STX5, SYTL2, TAF15, TAF2, TANC2, TBCA, TBL1X, TEAD1, TECPR2, TENM3, TEX2, TFDP2, TGFB1,
THEM6, THRB, TIAL1, TLK1, TMEM115, TMEM131L, TMEM192, TMEM243, TMPO, TMTC2, TMTC3, TNRC18, TNRC6A, TPM1, TPM4, TRA2A, TRAFD1, TRAPPC1, TRERF1, TRIM25, TRIM37, TRNAU1AP, TSC22D2, TSEN2, TUBA1B,
TUBD1, UACA, UBA2, UBAP2, UBE2K, UBE2Z, UBN2, UBR2, UBR3, UBTD2, UBTF, USP34, USP42, USP8, USP9X, VASP, VCP, VDAC2, VMP1, VTI1A, WASHC5, WEE1, WWC1, WWOX, WWP1,
WWTR1, XPO4, XPO5, XRCC5, XRCC6, YLPM1, YWHAG, YWHAZ, YY1AP1, ZC3H13, ZC3H14, ZC3H8, ZDHHC12, ZMYM2, ZMYM4, ZMYM5, ZMYND8, ZNF207, ZNF280D, ZNF367, ZNF609, ZNRF1, ZNRF3, ZRANB3, ZZZ3
